Silenced gene: HPN
Species: Homo sapiens
Database: CM4AI KOLF21J CRISPRi Gene Perturbation Atlas, Harmonizome

Up-regulated genes (290):
AADACL3, AHSG, AHSP, AKAP4, AKR7L, AMN, ANKRD33, ANKRD61, ANXA11, APOBEC4, ARHGAP9, AS3MT, ATAD3C, ATG4A, B3GNT9, BCL2L13, BEX1, BICD1, BRINP3, BZW2, C11orf96, C3AR1, C5orf52, CABS1, CACNA1C,
CACNG6, CARMIL2, CARMIL3, CBR3, CCDC154, CCDC70, CCL15, CCL5, CCND2, CCNDBP1, CD109, CD160, CD19, CD226, CD7, CDH10, CDH26, CDK20, CELF3, CENPM, CER1, CES4A, CETN3, CFAP141, CHCT1,
CHRNA9, CHRNB2, CLDN6, CLRN1, CNTN2, COL9A2, CPZ, CRB3, CREG2, CRYGB, CTAGE9, CXCL2, CYP27B1, CYP2F1, CYS1, DDOST, DDX4, DDX42, DHFR2, DHH, DNAAF19, DPF3, DRD5, DTX3L, DUSP8,
EEF1G, EFTUD2, EGFLAM, EIF4E1B, ENTPD1, EXT1, F7, FAM110D, FAM240C, FAM3B, FAM86B2, FBP2, FCRL5, FGGY, FHIP2B, FOXJ1, FRMPD1, GAK, GALNT17, GBA1, GEM, GGACT, GJB3, GJD3, GOLGA6D,
GPR146, GPR162, GPR68, GPR78, GRIN2C, GSDMA, GSTA1, GSTM2, GUCY2F, H2BW2, HCST, HEPHL1, HIPK4, HSD17B13, HTR1B, HYAL3, IFI27, IFT70B, IL18R1, IL22RA1, IL31RA, IL6, IL6R, IRX4, ISL1,
ITGAM, ITIH6, JPH2, KANTR, KCND3, KCNE2, KCNJ4, KLK11, KLK13, KLK14, LECT2, LGALS4, LIPJ, LMBRD2, LNP1, LNPK, LOC112694756, LOC124902694, LOC124906010, LONRF2, LRRC10B, LRRC56, LTF, LY6G5C, MAG,
MAP3K19, MED26, MICAL1, MMD, MOSPD3, MROH8, MS4A1, MTMR11, MUCL3, MYCT1, NALCN, NFE2, NICN1, NOMO2, NPIPB8, NPNT, NRROS, NSFL1C, NT5DC4, NUP153, NUTM2B, NXPH3, OPRL1, OR10G3, OR1L6,
OR4D1, OXCT2, P4HA3, PAG1, PAX6, PCDHGA1, PCDHGA11, PCDHGB3, PCP2, PGA5, PGBDF, PHKG1, PHOX2A, PIP4K2B, PKHD1L1, PKIA, PLAAT2, PLAC8L1, PLD5, PLD6, PLEKHN1, PLK5, PLPP4, PLPP7, PMCH,
PNCK, PNPLA5, PRMT9, PROC, PRR15, PRSS38, PSKH2, PTP4A1, PTPMT1, PTPRM, PYY, QRFP, RAD51AP2, RASSF10, RBM33, RDH16, RFX1, RGPD6, RGS18, RHOG, RNF112, ROR1, RPL35, RPS19, RSPH1,
SAMD10, SAMD14, SAPCD1, SCGB2B2, SCN1B, SHISAL2B, SIAH3, SIGLEC9, SIRPG, SLA2, SLC16A6, SLC17A7, SLC22A13, SLC22A8, SLC22A9, SLC46A3, SLC50A1, SLC5A9, SMIM47, SMTNL1, SNAI2, SOX10, SPATA9, SPATS1, SPIN2A,
SULT6B1, SURF2, SYNPO, TBC1D10C, TBC1D26, TBX6, TDRD12, TF, TGM2, TGM6, TICAM1, TIE1, TIMM9, TJP3, TLE3, TMED5, TMEM100, TMEM79, TNFRSF18, TNFSF9, TPTE2, TRPA1, TSGA13, TSHR, TTC22,
TTLL9, UBR4, VASH1, VKORC1, VSTM1, VWA3A, WDR37, XK, ZNF428, ZNF497, ZNF597, ZNF668, ZNF79, ZNF98, ZSWIM3
